IDRA-21
Homo sapiens, Harmonizome dataset LINCS L1000 CMAP Chemical Perturbation Consensus Signatures

Set type: small molecule perturbation
Association: gene-small molecule associations by differential expression of gene following small molecule perturbation
Measurement: gene expression by L1000 assay

Increased expression (366):
FXN, XPO4, QPCTL, CCDC88C, MYO3A, ADRB2, PDE12, PCYT1B, URB2, YOD1, MSH4, SNCA, ZNF35, DCUN1D4, CHML, CDC14A, ADGRV1, ZBTB33, SUV39H2, SYN3, MRM3, PDE4D, DCTN5, HOMER2, PDZK1,
GTF3C4, IQCH, R3HCC1L, GRM7, CDC25A, GPR22, NUP155, ARMH3, PRF1, HNRNPA3P1, SRRD, KLHL18, PPEF1, PRPH2, AUNIP, SBNO1, GZMK, WNT3, ENSA, MARK1, GPR176, GPATCH2L, YARS2, OR11A1, TACO1,
SPTA1, THOC6, NELL1, CORIN, SPAM1, RBM22, THSD4, RTCB, PLEKHA5, GZMA, NPHS1, CASP1, EPHA5, ST8SIA3, MAP2K4, METTL2B, EIF5A2, RIGI, PLXNC1, NOL11, ANKRD34C, NKG7, ZNF157, NDUFS6, LSM2,
KCNB2, MRPS27, HTR7, INTS7, PART1, MCF2L2, XRCC6, NECTIN1, ACADL, CDKN2A, BYSL, KRT37, GCM2, CDC42EP3, DUSP22, H3-4, PARPBP, PURG, PTH2R, ANKRD40, CSTF1, OR2J2, ULK4, LRIG2, EIF4E,
SLC8A1, DNAJC28, RABIF, DCAF1, POLR3C, AP4E1, FERRY3, CHAF1A, TRPC5, POLR1D, TEAD4, COX10, GRID2, MCAT, TAF5, MAGIX, SIRPB1, OR2J3, ZNF41, OTOR, PMCHL1, QRICH1, SLC12A6, KCNV1, GAPVD1,
FKBPL, DESI1, MORC1, SNRNP40, BNIP1, C9orf40, GNLY, KLF1, KCNJ3, SCO2, GPRASP3, LLPH, AVEN, SLC67A2, DPPA4, GZMH, FLT3, MTAP, OPN1SW, FGL2, SAMHD1, BRAP, CAMK1G, MTREX, RAD51B,
ZNF780B, NPVF, THOC5, SEMA3F, NXPE3, FGFBP1, SEZ6L, SLC22A11, RAB30, ZNF232, GRWD1, SCN7A, ZNF204P, OR6A2, CUTA, LILRA1, RRP15, FYCO1, STX8, TIMM8A, PSORS1C1, PTTG3P, UTS2, STAMBPL1, TTC38,
THPO, ZNF711, FRZB, SBSPON, RRP8, KCNJ1, DKK4, KIAA1549L, KCNAB1, TAS2R9, AURKB, PCNX1, PITPNC1, OGN, HOXD9, TOR1A, TTLL5, KCNH6, EPB41L4A, SNRPD3, MRPL46, GPR25, SLC47A1, EOGT, C12orf43,
OSBPL10, MYO1F, CNTNAP2, METTL16, NCBP3, STXBP5L, SEC14L3, LAG3, TRPM3, IL1RAPL1, GJB5, HSPA12A, SKIL, MED21, OR2B2, PACC1, SLC17A6, MC3R, UBE2C, EPM2A, CDCA4, FAM186A, CATSPERG, KNL1, TBC1D30,
INTS9, FASLG, RYR3, REXO4, SNU13, GSC2, MRPL28, POPDC2, POLR3B, SLC13A1, NCF4, PPP4R2, CCNJ, MYRIP, CEP97, KRT6A, NIN, PLSCR2, RIMS1, SLITRK5, ARL15, MAGEC3, IL4, POLR3G, KIF11,
DRG1, LRIT1, SURF2, RIPK1, GAN, SPO11, CACNA2D3, HRC, CASC3, USP25, KPNA1, CCL5, CPAP, USH2A, KPNA5, MRPS18C, LARS2, IL12RB2, IFNG, ZNF8, PLK4, BAG5, TMEM268, SHH, LIFR,
CDH9, ELP5, CD244, XCR1, PSG1, ZNF236, ST7L, APOBEC3A, SUPT3H, TUBD1, KIAA0408, PBOV1, SLC25A44, ARHGAP11A, TLK2, ATP8B4, ATXN3L, PANX1, ZNF79, PRR15L, ATXN7L1, TRIM21, CINP, ADGRE3, LRRC3,
EMCN, MCHR1, IL12B, ZNF208, GUCY1A2, ZNF484, GRIK1, BTD, ZHX2, SLC25A23, RAD51, MATN3, CHST11, PRL, RCAN3, CD96, ZMAT5, MTMR10, PTTG2, EPS15L1, SAMM50, SP140, CDADC1, DAB1, PAK1IP1,
TTC4, PLK2, RPUSD2, TECPR2, HBS1L, CYRIA, SHOX2, RFPL2, CC2D2B, ZFR2, NHP2, MTMR7, ZNF674, NOL10, PPP3R1, TATDN2, KRT35, ZNF549, KRTAP1-3, SFXN1, FAM204A, PARP11, CCNJL, CSTF2, MCF2,
LUZP1, BABAM2, CUX2, KNOP1, NIBAN1, POU4F3, TMOD2, RNF41, AQR, KBTBD4, DACH1, BPY2, FOXD3, PDZRN4, ZNF385D, NOP16

Decreased expression (239):
WSB1, CD1A, USP14, SGK2, ARPC1B, PGRMC1, ZNF862, TTLL3, ZC2HC1A, CTSL, KLHL27, EPB41L2, SAP30, COPB1, H6PD, AHCYL1, CCL13, YWHAB, DNM1, HOXB3, MAOA, ADAM12, MAGEH1, PLCB2, DDR2,
CDC50A, SYT2, C14orf132, ACTR1B, TXNRD1, SIPA1L1, EMILIN1, VAMP7, CPT1A, BCL6, CSF1, TCIRG1, BMX, PAQR6, KDSR, KIF25, ALOX15, MCM2, IL3RA, GOLGA2, PSD3, CLASRP, CDH11, PLCD1, TRIM31,
PAPPA, COPB2, KAZN, ASIC4, PDCD6IP, TJP3, CMKLR1, SAV1, VPS9D1, CCL17, MYO6, SYF2, DDIT4, RAD9A, STX16, ZSWIM8, TMEM260, EIF4H, SMC4, GPRIN2, SAMD14, FZD6, SLC5A5, HIVEP2, NFIX,
ALAS1, BAALC, SLC23A2, POR, ALS2CL, UNC93B1, CPNE3, PLSCR4, ATP13A1, RAB40B, LY75, KTN1, CCL22, TMEM50A, STAM2, ALCAM, NDUFV2, CD1C, CPM, UBXN7, DIP2C, NPIPA1, NFIC, CD34, SCMH1,
SYT11, F13A1, GNG5, ASPH, DYNC1I2, FCER2, NEK7, NEAT1, TMBIM1, CIITA, ADAM9, CDK20, TOP2A, SLC25A36, DHRS2, SOX4, ERO1A, KLF9, ABI1, IRF5, PDGFRA, FBN1, MVP, ARHGAP4, LMBRD1,
TNK2, XPC, TPST1, BLTP2, MRC2, CCNL2, LDB1, TSPYL5, MAN2B1, RUSF1, BBS1, MDH1, YBX3, TMEM63A, TCAF1, EFNA3, MAP1A, SFSWAP, HIF1A, TRIM66, LRRFIP1, LIG1, ZNF274, HPS5, SLBP,
ASF1A, TSC22D4, SMARCD2, VSTM4, C1RL, TPPP, UPF3A, SERPINE1, GABRD, EPS8, CLUHP3, RALGDS, COL7A1, SDC2, SDK2, LLGL2, CAT, DCSTAMP, TMEM248, GPR20, ICOSLG, MADCAM1, KCTD7, ITGA10, PRAF2,
NPR2, USP33, YBX2, FBRS, IGF2BP2, KLF6, CYP4F12, PCDHGA10, NCOA3, CCS, CTBS, AKAP9, PHOX2B, ZFHX3, EXOC7, GCLM, MTDH, CLCN3, FUZ, SYPL1, PAMR1, IGF2R, IL1RAP, SDHB, SNAPC1,
SEC62, STXBP3, BACE1, CD209, RAMP1, AP1G2, PIK3C2A, TUT1, SF3B4, CALU, DOCK1, VPS13B, SF3B1, TPM1, STAG3, AGER, LOX, PKD1, NDFIP1, PMS2P3, PLD2, HEG1, FAM171A1, SLC9A8, CLCN7,
POM121L9P, RALBP1, DEPP1, GYPB, HDAC11, CLK2, CLIC4, SOCS1, FN1, USO1, DRC4, ANXA4, WASHC5, RNF13
